Organism: Homo sapiens
Source: Harmonizome dataset NIBR DRUG-seq U2OS MoA Box Gene Expression Profiles
Set type: drug perturbation
Association: gene-drug perturbation associations by differential expression of gene following drug perturbation
Measurement: gene expression by RNA-seq

Increased expression (33):
- TRAP1 (TNF receptor associated protein 1)
- GAPDH (glyceraldehyde-3-phosphate dehydrogenase)
- RPL28 (ribosomal protein L28)
- TIMP1 (TIMP metallopeptidase inhibitor 1)
- RRP9 (ribosomal RNA processing 9, U3 small nucleolar RNA binding protein)
- PQBP1 (polyglutamine binding protein 1)
- RPS5 (ribosomal protein S5)
- PPDPF (pancreatic progenitor cell differentiation and proliferation factor)
- RPL18 (ribosomal protein L18)
- LGALS1 (galectin 1)
- MYL6 (myosin light chain 6)
- SF3B6 (splicing factor 3b subunit 6)
- RABAC1 (Rab acceptor 1)
- RPLP2 (ribosomal protein lateral stalk subunit P2)
- MT2A (metallothionein 2A)
- ATOX1 (antioxidant 1 copper chaperone)
- ELOB (elongin B)
- RPS18 (ribosomal protein S18)
- COX8A (cytochrome c oxidase subunit 8A)
- OSBPL11 (oxysterol binding protein like 11)
- SNRPD2 (small nuclear ribonucleoprotein D2 polypeptide)
- CDC20 (cell division cycle 20)
- SKP1 (S-phase kinase associated protein 1)
- GSN (gelsolin)
- BLVRB (biliverdin reductase B)
- NDUFS7 (NADH:ubiquinone oxidoreductase core subunit S7)
- ECI1 (enoyl-CoA delta isomerase 1)
- VGF (VGF nerve growth factor inducible)
- TUBB4B (tubulin beta 4B class IVb)
- IMPDH2 (inosine monophosphate dehydrogenase 2)
- MRPL41 (mitochondrial ribosomal protein L41)
- PTPN11 (protein tyrosine phosphatase non-receptor type 11)
- CCDC167 (coiled-coil domain containing 167)

Decreased expression (35):
CAV1, TARDBP, TPM1, GTF3C6, ECHDC1, YBX3, MAGOHB, CBY1, WNT5B, PXMP2, PEBP1, TUBB6, ACTN1, S100A10, BEST1, RHOA, BLOC1S2, FANCI, MXRA7, COMMD7, PLPBP, SLC20A2, AP1M2, MTHFD2, PAPSS2,
TRA2B, NDUFB5, ALYREF, ANP32B, MTREX, SMIM29, CEP55, PPHLN1, TYMS, VDAC3

Gene set: BB-05-NK66_1uM
Dose=1uM, [(3R)-1-[2-(1,2-oxazol-3-ylamino)-2-oxoethyl]-1-azoniabicyclo[2.2.2]octan-3-yl] (2R)-2-cyclopentyl-2-hydroxy-2-phenylacetate (Novartis, 87456973)
Link: https://pubchem.ncbi.nlm.nih.gov/compound/87456973
